# Up-regulated Genes In Pons Of ATXN3-KI HET Mice GSE117605

Organism: Homo sapiens
Source: Enrichr library HDSigDB Human 2021
Set type: gene signatures collected for Huntington's disease research
Resource: https://www.hdinhd.org/

Genes (190):
ABCA8, ACADM, ACE, ACSS3, ADIPOR2, ADORA2A, ANGPT1, ANXA11, ARL10, BARHL1, BCL2L14, BNIP5, BST2, BTBD1, C1QL4, CALM1, CASKIN2, CCN3, CCR10, CD300LB, CDKN1B, CETN2, CFAP77, CFB, CHDH,
CHORDC1, CLEC4A, CLEC4C, COL18A1, COL8A1, COL8A2, CPOX, CRB2, CYB5D1, CYTH4, DAPK3, DENND2B, DLD, DOK1, DPF1, DR1, DYNLL2, E2F2, EBNA1BP2, EIF4A2, ELP3, EMX1, ENC1, ENPP2, EOLA1,
EOLA2, ESRRA, ETV5, FAM120C, FBXL19, FBXO25, FGF23, FGFR4, FKBP9, FOXO4, FRAT1, FRAT2, GALNT10, GGH, GNAI1, GNB5, GPD1, GPR162, GTPBP2, HBQ1, HMGB1, HMGCL, HSPA1L, HSPD1, ICAM5,
ID1, ITGA10, ITPA, ITPRIPL1, KCNS2, KHNYN, KLC3, KRT7, LCTL, LIN28A, LIX1L, LRCH4, LRRC43, LSM5, LTF, LY9, MAN1B1, MAOB, MFSD11, MOAP1, NAGA, NCF4, NGB, NSG2, NTF4,
NUAK1, NUDT21, NUDT3, OSTC, PAIP1, PAM, PCDHGA6, PIK3AP1, PIP4K2C, PLA2G5, PLD6, POLR2D, PPIE, PPP1R1B, PPP1R3B, PPP1R3E, PRKAR1A, PROB1, PTGER1, PTGFRN, PTK2B, PTN, PWP2, QTRT2, RBP1,
RCC2, RGS14, RHPN2, RHPN2P1, RING1, RNF43, RPA1, RPL30, RPS27, SCN2B, SEBOX, SELENOV, SEPTIN2, SERPINB11, SFT2D2, SHQ1, SLAMF7, SLC13A5, SLC17A7, SLC27A6, SLC45A3, SLFN12, SLFN12L, SMOC1, SNRPE,
SOCS7, SOX21, SPEF1, SPINT2, SPRY2, SPRYD3, SRPX, SRSF5, SSTR1, STEAP3, SYCP3, SYP, TAL2, TCEAL1, TDRD9, THEMIS, TJP3, TMEM74, TMPRSS11D, TMPRSS4, TNS3, TRAPPC3, TRIM72, TRPM1, TRPV4,
TTC21A, U2AF2, UXS1, VAT1, VGF, WNT10B, XPNPEP2, YKT6, ZBTB8B, ZFYVE1, ZGPAT, ZMAT2, ZNF444, ZSCAN10, ZWINT

Study: GSE117605
